Indacaterol (maleate)_NCI-H1792
Homo sapiens, Harmonizome dataset Tahoe Therapeutics Tahoe 100M Perturbation Atlas

Indacaterol (maleate) perturbation in NCI-H1792 cell line (Tahoe Therapeutics)

Set type: drug perturbation
Association: gene-drug perturbation associations by differential expression of gene following drug perturbation
Measurement: gene expression by RNA-seq

Increased expression (100):
IGFBP3, GRB10, CXCL8, MEF2A, NGLY1, FTH1, RABGEF1, GOLGA4, SCD, CNOT2, DSCAM, OGA, FHIP1A, B2M, CD109, COPA, NFAT5, DLG1, SLC5A3, HSP90AB1, PID1, HERC4, KDM3A, RAB1A, STRN3,
TMSB4X, MMAB, SUCO, MON2, KMT2C, ANKRD11, MRPS6, PIK3C2A, RPL14, RNF145, ZFAND3, USP3, ESCO1, TRA2A, RICTOR, FAM13A, KANSL1, SEC23A, YME1L1, HILPDA, ITCH, KLF7, NPEPPS, BIRC6, WAC,
BLZF1, ITPR1, AP3S1, EIF3B, ARIH1, RAB6A, SRP54, ARHGAP32, DYRK1A, EZR, RAB21, CACNB4, MXI1, YBX1, PPP1R15A, PPP2R2A, ARF4, RAI1, CYP51A1, TTC3, FNBP4, BLTP3B, LIMCH1, SMURF1, MARCHF6,
YTHDC1, EIF2AK3, DOCK5, CERT1, TMEM41B, ARHGEF2, MAP2K1, LCORL, CTDSPL2, PDPK1, RAB7A, OXSR1, RUNX2, UBE2H, PDGFC, SPAG9, USP15, RAB18, RAB8B, EIF4B, ZNRF1, RRAS2, PTPRR, RB1CC1, WDR45B

Decreased expression (100):
GAPDH CD44 NAMPT SMAD3 PDE4D FNDC3B MT2A ITGA2 NDRG1 AKAP12 SERPINE1 GPRC5A TFPI2 FN1 HIF1A PITPNC1 CDCP1 STC1 TGM2 MAP4K4 USP34 POTEF ANTXR2 PDIA3 STAT1
ELL2 HSP90B1 RAD51B SOD2 SIPA1L1 PHLDA1 HSPA5 EFNA5 NRP1 IMMP2L CDH13 AKAP13 PKM HMGA1 ITGB1 SAMD9 TM4SF1 RAB27B MYH9 DDX60L ATXN1 DST MTSS1 ECE1 GALNT2
RPS2 DCBLD2 TIMP1 UBC LOXL2 MYO10 NCOA7 IFIH1 MAP1B OS9 GFPT2 DPYD GPC6 NRG1 EEF1A1 HSP90AA1 DUSP5 HAS2 KYNU ACTR2 MACF1 LDHA ETV6 NR3C1 FNBP1
PPFIBP1 IFI16 ZC3H12C NAV2 FRMD4A MSN CDH2 RPL11 SEMA3A TNIP1 ASPH AGAP1 CTNNB1 IFI44L SLFN5 MAML2 EIF4G2 RBMS3 LRMDA PARP14 TXNRD1 EDIL3 RIGI GRAMD1B MX2
